Gene set: CPC007 A549 24H-BRD-K58214070-10.0
Species: Homo sapiens
Database: Enrichr library LINCS L1000 Chem Pert
Set type: genes differentially expressed after treatment with a drug or compound
Resource: https://clue.io/

Up-regulated or higher (43):
- ALDH3A2 (aldehyde dehydrogenase 3 family member A2)
- APBA1 (amyloid beta precursor protein binding family A member 1)
- ARHGAP25 (Rho GTPase activating protein 25)
- ARHGAP28 (Rho GTPase activating protein 28)
- ARID5B (AT-rich interaction domain 5B)
- ARIH1 (ariadne RBR E3 ubiquitin protein ligase 1)
- ATG10 (autophagy related 10)
- ATP8B2 (ATPase phospholipid transporting 8B2)
- BCR (BCR activator of RhoGEF and GTPase)
- BHLHE40 (basic helix-loop-helix family member e40)
- BMP10 (bone morphogenetic protein 10)
- C1orf35 (chromosome 1 open reading frame 35)
- CARMIL1 (capping protein regulator and myosin 1 linker 1)
- CCR9 (C-C motif chemokine receptor 9)
- CDC14B (cell division cycle 14B)
- CDH17 (cadherin 17)
- CEP76 (centrosomal protein 76)
- CHD8 (chromodomain helicase DNA binding protein 8)
- CHMP1B (charged multivesicular body protein 1B)
- CIZ1 (CDKN1A interacting zinc finger protein 1)
- CLDN15 (claudin 15)
- CNPY2 (canopy FGF signaling regulator 2)
- CPN2 (carboxypeptidase N subunit 2)
- CYP51A1 (cytochrome P450 family 51 subfamily A member 1)
- DMWD (DM1 locus, WD repeat containing)
- DR1 (down-regulator of transcription 1)
- EPOR (erythropoietin receptor)
- ERG (ETS transcription factor ERG)
- FAM149B1 (family with sequence similarity 149 member B1)
- FAM50A (family with sequence similarity 50 member A)
- GMPPA (GDP-mannose pyrophosphorylase A)
- GNAQ (G protein subunit alpha q)
- HADH (hydroxyacyl-CoA dehydrogenase)
- HDAC6 (histone deacetylase 6)
- LDB3 (LIM domain binding 3)
- NPR1 (natriuretic peptide receptor 1)
- PSMD10 (proteasome 26S subunit, non-ATPase 10)
- SH3BP5 (SH3 domain binding protein 5)
- SLC14A2 (solute carrier family 14 member 2)
- SLC37A4 (solute carrier family 37 member 4)
- SLC5A6 (solute carrier family 5 member 6)
- SYK (spleen associated tyrosine kinase)
- XBP1 (X-box binding protein 1)

Down-regulated or lower (60):
- PROS1 (protein S)
- ATXN2L (ataxin 2 like)
- ADAR (adenosine deaminase RNA specific)
- ALDH9A1 (aldehyde dehydrogenase 9 family member A1)
- AOX1 (aldehyde oxidase 1)
- ZSCAN12 (zinc finger and SCAN domain containing 12)
- EI24 (EI24 autophagy associated transmembrane protein)
- NOS3 (nitric oxide synthase 3)
- DECR1 (2,4-dienoyl-CoA reductase 1)
- SMYD3 (SET and MYND domain containing 3)
- MAPK9 (mitogen-activated protein kinase 9)
- KDM3A (lysine demethylase 3A)
- ZRSR2 (zinc finger CCCH-type, RNA binding motif and serine/arginine rich 2)
- KAT7 (lysine acetyltransferase 7)
- EP300 (EP300 lysine acetyltransferase)
- ZPBP (zona pellucida binding protein)
- ZYX (zyxin)
- CCNH (cyclin H)
- IPO9 (importin 9)
- EFCAB11 (EF-hand calcium binding domain 11)
- ATP9A (ATPase phospholipid transporting 9A)
- FCAR (Fc alpha receptor)
- MFNG (MFNG O-fucosylpeptide 3-beta-N-acetylglucosaminyltransferase)
- PCMT1 (protein-L-isoaspartate (D-aspartate) O-methyltransferase)
- ZNF93 (zinc finger protein 93)
- ZP2 (zona pellucida glycoprotein 2)
- DNAH3 (dynein axonemal heavy chain 3)
- ASCL1 (achaete-scute family bHLH transcription factor 1)
- PMAIP1 (phorbol-12-myristate-13-acetate-induced protein 1)
- GNG5 (G protein subunit gamma 5)
- ATP6V0E1 (ATPase H+ transporting V0 subunit e1)
- CD81 (CD81 molecule)
- FUBP1 (far upstream element binding protein 1)
- FAM193A (family with sequence similarity 193 member A)
- ANKRD12 (ankyrin repeat domain 12)
- NALF2 (NALCN channel auxiliary factor 2)
- B3GNT3 (UDP-GlcNAc:betaGal beta-1,3-N-acetylglucosaminyltransferase 3)
- FGFR3 (fibroblast growth factor receptor 3)
- ESS2 (ess-2 spliceosome associated protein)
- CHN1 (chimerin 1)
- ADRB3 (adrenoceptor beta 3)
- KHDRBS3 (KH RNA binding domain containing, signal transduction associated 3)
- RETREG2 (reticulophagy regulator family member 2)
- ZSCAN16 (zinc finger and SCAN domain containing 16)
- GFAP (glial fibrillary acidic protein)
- ACOX1 (acyl-CoA oxidase 1)
- ZZEF1 (zinc finger ZZ-type and EF-hand domain containing 1)
- INHBA (inhibin subunit beta A)
- CD55 (CD55 molecule (Cromer blood group))
- CLN3 (CLN3 lysosomal/endosomal transmembrane protein, battenin)
- PGM1 (phosphoglucomutase 1)
- CASKIN2 (CASK interacting protein 2)
- TMEM97 (transmembrane protein 97)
- CSNK1A1 (casein kinase 1 alpha 1)
- ZNF783 (zinc finger protein 783)
- DUSP26 (dual specificity phosphatase 26)
- LBR (lamin B receptor)
- PRY (PTPN13 like Y-linked)
- FXR1 (FMR1 autosomal homolog 1)
- CLPP (caseinolytic mitochondrial matrix peptidase proteolytic subunit)
